Gene set: CPC017 MCF7 24H-cycloheximide-10.0
Species: Homo sapiens
Database: Enrichr library LINCS L1000 Chem Pert
Set type: genes differentially expressed after treatment with a drug or compound
Resource: https://clue.io/

Up-regulated or higher (65):
- CRHR1 (corticotropin releasing hormone receptor 1)
- FAM174C (family with sequence similarity 174 member C)
- CCDC59 (coiled-coil domain containing 59)
- GOLGB1 (golgin B1)
- ITGB4 (integrin subunit beta 4)
- CXXC1 (CXXC finger protein 1)
- PPIL2 (peptidylprolyl isomerase like 2)
- IQGAP1 (IQ motif containing GTPase activating protein 1)
- GNL3L (G protein nucleolar 3 like)
- DYRK2 (dual specificity tyrosine phosphorylation regulated kinase 2)
- STAMBP (STAM binding protein)
- CYP1A2 (cytochrome P450 family 1 subfamily A member 2)
- AKT1 (AKT serine/threonine kinase 1)
- ADAMTS1 (ADAM metallopeptidase with thrombospondin type 1 motif 1)
- LHPP (phospholysine phosphohistidine inorganic pyrophosphate phosphatase)
- ASGR2 (asialoglycoprotein receptor 2)
- ATP2B1 (ATPase plasma membrane Ca2+ transporting 1)
- PNP (purine nucleoside phosphorylase)
- NIPSNAP1 (nipsnap homolog 1)
- CCPG1 (cell cycle progression 1)
- KAT8 (lysine acetyltransferase 8)
- CX3CR1 (C-X3-C motif chemokine receptor 1)
- HTR3A (5-hydroxytryptamine receptor 3A)
- CHST3 (carbohydrate sulfotransferase 3)
- AQP8 (aquaporin 8)
- CSTF2T (cleavage stimulation factor subunit 2 tau variant)
- COL2A1 (collagen type II alpha 1 chain)
- IL16 (interleukin 16)
- GINS2 (GINS complex subunit 2)
- BTN2A2 (butyrophilin subfamily 2 member A2)
- CDKN2D (cyclin dependent kinase inhibitor 2D)
- KCNJ12 (potassium inwardly rectifying channel subfamily J member 12)
- NPR2 (natriuretic peptide receptor 2)
- DOP1A (DOP1 leucine zipper like protein A)
- GNAI3 (G protein subunit alpha i3)
- ALMS1 (ALMS1 centrosome and basal body associated protein)
- ELAC2 (elaC ribonuclease Z 2)
- CALU (calumenin)
- MED27 (mediator complex subunit 27)
- HEMK1 (HemK methyltransferase 1, mitochondrial release factors N(5)-glutamine)
- BAP1 (BRCA1 associated deubiquitinase 1)
- GPR22 (G protein-coupled receptor 22)
- LOXL1 (lysyl oxidase like 1)
- UTP25 (UTP25 small subunit processome component)
- PPP1CC (protein phosphatase 1 catalytic subunit gamma)
- BRCA2 (BRCA2 DNA repair associated)
- CRHR2 (corticotropin releasing hormone receptor 2)
- ARID1A (AT-rich interaction domain 1A)
- CUL9 (cullin 9)
- CCND2 (cyclin D2)
- EDEM3 (ER degradation enhancing alpha-mannosidase like protein 3)
- CREM (cAMP responsive element modulator)
- GARRE1 (granule associated Rac and RHOG effector 1)
- ACO2 (aconitase 2)
- PLEKHH3 (pleckstrin homology, MyTH4 and FERM domain containing H3)
- XPNPEP1 (X-prolyl aminopeptidase 1)
- CRYGB (crystallin gamma B)
- SPEN (spen family transcriptional repressor)
- HNRNPH2 (heterogeneous nuclear ribonucleoprotein H2)
- EI24 (EI24 autophagy associated transmembrane protein)
- FOXF1 (forkhead box F1)
- GTF2E2 (general transcription factor IIE subunit 2)
- F7 (coagulation factor VII)
- ALDH3A1 (aldehyde dehydrogenase 3 family member A1)
- EHD3 (EH domain containing 3)

Down-regulated or lower (82):
DBP, EML3, BRD3OS, DTYMK, ZNHIT6, ADD3, EPHB3, DSP, DPY19L2P2, CBLL1, GNAI2, ADH5, EFCAB14, ASRGL1, ELP4, MARS1, H2BC8, DVL1, MNAT1, CHRDL1, ACKR2, CAPN2, IGSF3, TMEM258, PHGDH,
ZNF783, MELK, DHRS2, CALY, CA12, CD7, C9orf40, CALR, CIZ1, CLTCL1, SHLD2, DNAJC9, RRP8, ETAA1, GINS3, ZNHIT2, DR1, CDK1, PAK6, CLTA, PPP1R13B, LINC03124, CBFA2T2, IGHM, DLGAP1,
POP4, CTSD, HSPH1, KIFBP, CYP1A1, ELK4, TRIM2, CETN3, GPR161, COPB2, NOTCH1, CLASP2, FRS2, ZDHHC6, CAPN9, ZXDC, CDK9, CRYBB1, HFE, NAXD, CHD3, DBT, CENPC, CRISP2, ATP2A3,
HOXD10, FIS1, PSMB10, GNB5, MEST, MAPK13, CPA4
